Organism: Homo sapiens
Source: Harmonizome dataset Tahoe Therapeutics Tahoe 100M Perturbation Atlas
Set type: drug perturbation
Association: gene-drug perturbation associations by differential expression of gene following drug perturbation
Measurement: gene expression by RNA-seq

Increased expression (100):
HSP90AA1 HSP90AB1 HSPA1A UBC HSPB1 HSPH1 RAB7A HSPA1B HSPA8 JMJD1C ATP2C1 HSPA4 ERC1 HERC4 SERPINH1 HMGA2 ARID1B FGFR1 LRPPRC DNAJB1 DIP2B EHBP1 PSME4 DST NEBL
SLMAP PPP6R3 PSMD11 JUN STIP1 SMURF2 PPP1R15A MACF1 UBE2E2 LPP PSMD2 RAB10 AFF4 CSNK1A1 ZSWIM6 ABHD3 KCMF1 SERPINB2 ZFAND3 SPATS2 RASAL2 USP14 HIVEP2 DYNC1H1 PSMD1
TPM3 DENND5A CACYBP TBCA NPC1 NBAS RPTOR HSPA5 HIBCH LARP4 BAG3 UBR4 INTS6 APP CTNNA1 DNAJA1 UBR3 DNAJB6 SMG1 NCKAP1 PSMD14 CANX AHSA1 ZNF407 SPAG9
YWHAG RAB3GAP1 ADIPOR2 SOD1 RBM19 SLC38A1 HNRNPC TRIO PHC3 NPLOC4 RPS6KC1 FXR1 ARIH1 HSPD1 SNX13 TNKS EEF2 UBE4B SIK3 COPA AEBP2 SAMD4A OSBPL1A RPL3 UBQLN1

Decreased expression (100):
AREG, VIM, GAPDH, TMSB10, PTMA, MYL12B, SMC4, RPS6, PDE4D, RPLP1, CNRIP1, RPS19, ACTG1, ATP5F1B, TOP2A, ALDH1A1, PFN1, ANKRD12, RPL35A, BIRC3, RPLP2, NLGN1, RPL23, RPL19, MYL12A,
RPLP0, RPL12, NUCKS1, RPS23, SEMA3A, RPS27A, EIF1, RPS8, PCDH7, RPS21, TUBA1B, PABPC1, RPL36, ZBTB20, POTEF, RPS29, RPS16, RPL28, CUBN, HMGA1, HSP90B1, LDHB, MKI67, YBX3, DKK1,
RRM2, RPL34, RPS14, RPL32, SLC38A2, RPS3, RPS15, RPL31, RPL9, RPS13, RPS5, RPS27, CCND1, RPS24, LDHA, RPL8, DCBLD2, RPL11, FTL, PTMS, ACTR2, RPL38, RPL37A, CALM2, IFIH1,
DEK, PGK1, EDN1, TMEM41B, SLC2A3, NDUFV2, CENPF, RPS12, CXADR, S100A9, ECT2, ATP5F1E, NPM1, CBX3, RPL27A, ARL6IP1, TMEM123, CPOX, RPS20, KIF5B, HMGB1, CCDC88A, RPS25, PCBP2, GNAS

Gene list: Bortezomib_A-427
Bortezomib perturbation in A-427 cell line (Tahoe Therapeutics)
